Silenced gene: SERPINH1
Species: Homo sapiens
Database: CM4AI KOLF21J CRISPRi Gene Perturbation Atlas, Harmonizome

Up-regulated genes (209):
AANAT, ACMSD, ACY3, ADAM2, ADM, AGMAT, AKR1C8, ALDH3B1, ALOX15B, ANAPC16, ANGPTL3, ANKRD33, ANKRD65, APOA2, APOA5, APOBEC1, APOL3, APOL5, APOL6, ARHGAP36, ARMCX5-GPRASP2, ATAD3B, AUTS2, AVP, AWAT2,
BDKRB1, BHMT2, BLTP3B, BTK, C17orf107, C3orf22, CALHM2, CBLN3, CCDC198, CCDC88A, CCL25, CCNG1, CCPG1, CD79A, CEACAM8, CES1, CFAP47, CFHR1, CGB7, CHMP3, CLCA4, CLDN34, CLDN5, CLEC19A, CSAG2,
CST1, CTRL, CXCR6, CYP2E1, CYP2W1, CYP4A22, DDOST, DDX43, DHRS9, DMRT1, DNASE1L3, DPPA3, DPRX, DSG3, DUOX2, DYRK3, EBF3, ECT2L, EDDM3B, ELAVL4, ELOVL3, EML6, EPS8L2, FABP12, FBXL22,
FCGR1A, FETUB, FGF23, FGR, FMR1, FOLR2, FUS, GABRR1, GALNT15, GALR2, GARIN1A, GATA5, GATA6, GBA3, GBX1, GGN, GH2, GLT1D1, GNRH2, GPR52, GPRASP3, GPX6, HCN2, HOPX, HSPB8,
HTR1B, HTR3C, HUS1B, IHO1, IKZF3, IL13RA2, ISX, ITGA8, KCNE4, KCNH2, KCNK9, KCNN4, KIAA0040, KRTAP8-1, LASP1, LHFPL2, LINS1, LIPE, LMOD2, LMOD3, LOC124906892, LST1, MBD3L3, MEOX1, MKRN3,
MNAT1, MOBP, MPIG6B, MPST, MSANTD5, MUC13, MYEOV, MYH13, MYO1A, MYOM3, NKX6-1, NUTM2D, OIT3, ONECUT3, OPRL1, OR2AJ1, OR4N2, OR51I2, OR8D4, PAX6, PCDHGB3, PLA2G12B, PLAAT4, PLGLB1, PLIN1,
PLSCR5, POTEF, PRG4, PRKAA1, PRRC2B, PTGFR, PTH, R3HCC1L, RAB12, RARB, RBMXL3, RESP18, RGS22, RHAG, RNF222, RSPH6A, SASH3, SBSN, SCIMP, SDSL, SELP, SH3TC1, SHC1, SHISA8, SIX2,
SLC13A2, SLC17A3, SLC30A2, SLC46A2, SMIM31, SOAT2, SPINK2, SPINK4, SPINK6, SPINT3, SPP1, SSX1, STK39, TBPL2, TBX1, TBX21, TEX46, TFEB, TGM3, THSD7B, TMEM151A, TMPRSS12, TPSD1, TRIM15, TRIM31,
TRIM7, TRMT5, TRPC7, VMO1, VSIR, VWA7, WDR38, YIPF2, ZNF264
